Organism: Mus musculus
Source: Enrichr library RummaGEO DrugPerturbations 2025 (part 2 of 2)
Set type: genes differentially expressed after treatment with a drug or compound
Resource: https://rummageo.com/

Down-regulated or lower, continued:
Alkbh5, Alms1, Alyref, Amfr, Amigo3, Ammecr1, Ampd3, Anapc1, Anapc5, Ank, Ank1, Ankfy1, Ankhd1, Ankle1, Ankrd13c, Ankrd52, Ankrd54, Ankrd9, Anln, Anp32b, Anp32e, Aoc2, Ap1b1, Ap2a1, Ap2a2,
Ap2m1, Ap4b1, Apaf1, Apeh, Apex2, Aplf, Aplp2, Aqp1, Arel1, Arf5, Arfgap3, Arfgef2, Arhgap11a, Arhgap19, Arhgap21, Arhgap23, Arhgap33, Arhgef12, Arhgef39, Arhgef40, Arid2, Arih2, Ark2n, Arl4a, Arl6ip1,
Arl6ip6, Armc1, Armc9, Arnt, Arrb1, Arrdc2, Artn, Asap1, Asb1, Asb6, Asf1b, Asns, Asph, Aspm, Asxl1, Asxl2, Atad2, Atad2b, Atad5, Atf1, Atf4, Atf7ip, Atg2b, Atg4a, Atg4b,
Atg4d, Atg9a, Atl2, Atl3, Atosb, Atp11c, Atp13a3, Atp1b2, Atp2a2, Atp2b4, Atp5f1b, Atp5if1, Atp6ap1, Atp6v0a1, Atp7b, Atp8a1, Rad54l, Atxn2, Atxn2l, Atxn7l1, Atxn7l3, Aunip, Aup1, Aurka, Aurkb,
Azin1, B3gnt3, B4galt1, Bahd1, Bard1, Baz1a, Baz1b, Baz2a, Bcl2l1, Bcl2l11, Bcl2l13, Bcorl1, Becn1, Bex4, Bicd2, Birc5, Birc6, Bltp2, Bltp3a, Blvrb, Bmp2k, Bnip3l, Bola3, Bpgm, Brap,
Brca1, Brd1, Brd8, Brf1, Brox, Brpf1, Brpf3, Bsdc1, Bsg, Bsn, Btaf1, Btg2, Btrc, Bub1b, Bub3, C1galt1, C2cd2l, C2cd3, C2cd5, Ca1, Ca2, Cabin1, Cachd1, Cacna1g, Cactin,
Cadm3, Calm3, Camsap1, Camsap2, Capn1, Capn5, Carhsp1, Carm1, Cars1, Casc3, Caskin2, Casp2, Casp9, Cast, Cbx5, Ccdc186, Ccdc34, Ccdc6, Ccdc71l, Ccdc77, Ccdc82, Ccdc88c, Ccdc92b, Cchcr1, Ccna2,
Ccnb1, Ccnb2, Ccnd3, Ccndbp1, Ccne1, Ccne2, Ccnf, Ccni, Ccnk, Ccnl2, Ccnt1, Ccnt2, Ccp110, Ccrl2, Cd24a, Cd47, Cd82, Cd99l2, Cdan1, Cdc20, Cdc23, Cdc25b, Cdc25c, Cdc27, Cdc40,
Cdc42bpa, Cdc42ep3, Cdc42ep4, Cdc45, Cdc6, Cdca2, Cdca3, Cdca4, Cdca5, Cdca8, Cdk1, Cdk12, Cdk13, Cdk16, Cdk2, Cdk2ap2, Cdk5rap2, Cdk8, Cdkn1b, Cdkn2aip, Cdkn2c, Cdkn2d, Cdkn3, Cdr2, Cdt1,
Cdv3, Cdyl, Cecr2, Celf1, Cenpa, Cenpb, Cenpc1, Cenpi, Cenpl, Cenpn, Cep104, Cep128, Cep135, Cep152, Cep164, Cep192, Cep295, Cep350, Cep57, Cep72, Cep76, Cep85, Cep89, Cercam, Cfap184,
Cgn, Cgrrf1, Chac2, Chaf1a, Chaf1b, Chchd10, Chd1, Chmp3, Chp1, Chst10, Chtf18, Chtf8, Cic, Ckap2l, Ckap5, Cks2, Clasp1, Clcn2, Clcn3, Clcn7, Clic4, Clk3, Cln8, Clptm1, Clspn,
Cltc, Cmas, Cmc2, Cmpk2, Cmtr1, Cnnm2, Cnot1, Cnppd1, Cnst, Cntf, Cntrob, Cog3, Col5a1, Comt, Cop1, Copa, Cox11, Cox17, Cox6a1, Cpeb3, Cpeb4, Cpox, Cracd, Cramp1, Crat,
Creg1, Crip2, Crkl, Cs, Csnk1a1, Ctbp1, Ctcf, Ctdp1, Ctdspl2, Ctnna1, Ctsb, Ctsd, Ctse, Cul4a, Cxcr4, Cxxc1, Cyb5r3, Cyc1, Cyth3, D5Ertd579e, Daam1, Dapk2, Dazap1, Dbf4, Dcaf1,
Dcaf10, Dcaf12, Dcaf6, Dcbld2, Dck, Dclk2, Dclre1a, Dclre1b, Dctn2, Ddi2, Ddit3, Ddx17, Ddx23, Ddx39a, Ddx6, Degs1, Dek, Dennd1a, Dennd2b, Dennd2c, Dennd4a, Depdc1a, Depdc1b, Derl1, Dgcr8,
Cit, Dhrs11, Dhx9, Diaph3, Dido1, Dis3l, Dlgap5, Dlst, Dmtn, Dmxl1, Dna2, Dnaja4, Dnajb11, Dnajb12, Dnajb13, Dnajb2, Dnajb4, Dnajb6, Dnajc11, Dnajc16, Dnajc8, Dnajc9, Dnase1l1, Dnase2a, Dnm2,
Dnmt1, Dnttip1, Dok4, Donson, Dop1b, Dot1l, Dpf3, Dpp8, Dpy19l1, Drp2, Drosha, Dsc2, Dsn1, Dtl, Dusp11, Dusp8, Dvl1, Dync1h1, Dync1li2, Dyrk1a, Dyrk3, E2f1, E2f2, E2f4, E2f7,
E2f8, E4f1, Eaf1, Ect2, Edrf1, Eef2k, Eftud2, Ehbp1l1, Ehd1, Eif2ak1, Eif4enif1, Eif4g1, Eif5, Eif5a2, Ell2, Eloa, Endod1, Enpp3, Enpp4, Ensa, Ep300, Ep400, Epb41, Epb42, Epc1,
Epdr1, Epg5, Epn1, Epor, Eps15, Eps15l1, Erc1, Ercc6l, Erfe, Eri1, Ermap, Esco2, Espl1, Esyt2, Evi5, Ewsr1, Extl3, Eya3, Ezh2, Ezr, Fads1, Faf1, Fahd1, Fam111a, Fam117a,
Fam120a, Fam13b, Fam20b, Fam220a, Fam234b, Fam241a, Fam53b, Fam76a, Fam76b, Fam78a, Fam89b, Fanci, Fancm, Fbxo3, Fbxo30, Fbxo34, Fbxo38, Fbxo42, Fbxo45, Fbxo48, Fbxo5, Fbxo7, Fbxo9, Fbxw4, Fcho1,
Fdft1, Fech, Fen1, Fgd6, Fhdc1, Fignl1, Fip1l1, Fmr1, Fn3k, Fn3krp, Fnbp4, Fnip2, Fntb, Foxk2, Foxm1, Foxo3, Foxo4, Frmd4a, Fryl, Fth1, FTL, Ftsj1, Fus, Fxr2, Fxyd1,
Fyco1, Fzd5, Fzr1, Gab1, Gabarap, Gabarapl2, Gabpb2, Gadd45a, Galnt1, Galnt10, Gan, Gapvd1, Garem1, Gata1, Gba2, Gcdh, Gch1, Gclc, Gclm, Gdi1, Gen1, Get3, Get4, Gfap, Gfi1b,
Ggnbp2, Ghitm, Gid8, Gigyf2, Gins4, Glrx5, Gmeb1, Gmeb2, Gmnn, Gna13, Gnb2, Gnpda1, Golga2, Golim4, Golm1, Golph3, Golph3l, Gp9, Gpatch8, Gpbp1l1, Gpc4, Gpcpd1, Gpr146, Gpr155, Gps2,
Gpsm2, Gpx1, Gpx4, Grap2, Grina, Gripap1, Gse1, Gsk3a, Gstt1, Gtf2f1, Gtf3c2, Gtpbp1, Gtpbp2, Gtse1, Gucd1, Gypc, H2aj, H2ax, H3-3A, Hace1, Hagh, Hapstr1, Hars1, Haspin, Haus8,
Hbs1l, Hcfc1, Ppox, Hdac1, Hdgf, Hdlbp, Hebp1, Hectd1, Hectd3, Hectd4, Helb, Helq, Hemgn, Herc1, Herc2, Herc6, Hexim1, Hinfp, Hipk1, Hipk2, Hipk3, Hira, Hjurp, Hk1, Hmbs,
Hmgb2, Hmgb3, Hmgcr, Hmmr, Hnrnpa2b1, Hnrnpf, Hnrnpk, Hnrnpm, Hnrnpu, Hnrnpul1, Hnrnpul2, Hras, Hs6st1, Hspa4l, Hspb6, Hspbap1, Htatip2, Htra2, Huwe1, Hycc1, Hyls1, Iba57, Ibtk, Icam4, Ier5,
Ifrd2, Ift80, Igsf3, Ikzf1, Ikzf5, Il1rl1, Il22ra1, Ilk, Ilrun, Incenp, Ing5, Inpp5b, Ints10, Ints6l, Ip6k1, Ipo9, Ipp, Iqgap3, Iqsec1, Isca1, Isca2, Isg20, Itga4, Itsn1, Jak2,
Jmy, Josd1, Josd2, Jund, Kat2b, Kat6a, Kat7, Katnal1, Kbtbd2, Kbtbd7, Kcmf1, Kcnn4, Kctd14, Kctd20, Kctd7, Kctd9, Kdg4, Kdm2a, Kdm3a, Kdm3b, Kdm4a, Kdm5c, Kdm6a, Kdm7a, Kel, Khsrp,
Kif11, Kif13b, Kif14, Kif15, Kif18a, Kif18b, Kif20a, Mpp1, Kif22, Kif23, Kif24, Kif2a, Kif2c, KIF4A, Klf1, Klf11, Klf13, Klf16, Klf3, Klf5, Klhdc10, Klhdc2, Klhl12, Klhl25, Klhl7,
Kmt2c, Kmt2b, Kmt2d, Kmt5a, Kmt5c, Knstrn, Kntc1, Kpna1, Kpna2, Kpna3, Kpna4, Kpna6, Kpnb1, Kras, Lancl2, Larp1b, Larp4b, Lats2, Lbr, Lcor, Leng8, Lgmn, Lig1, Lin54, Llgl1, Lmbr1,
Lmna, Lmnb1, Lmtk2, Lnpk, Lpcat1, Lpcat3, Lpin2, Lrba, Lrig1, Lrrc20, Lrrc39, Lrrc47, Lrrc57, Lrrc8c, Lrwd1, Lsm14a, Luc7l2, Macf1, Macir, Maco1, Mad2l1, Mad2l1bp, Mafg, Mafk, Map2k2,
Map2k3, Map3k1, Map3k20, Map3k7, Map4k5, Mapk1, Mapk1ip1l, Mapk8ip3, Marchf2, Marchf3, Marchf5, Marchf6, Marchf8, Marf1, Mark3, Mars1, Mast2, Mastl, Mau2, Mavs, Maz, Mbd2, Mbd6, Mboat2, Mcm10,
Mcm2, Mcm3, Mcm4, Mcm5, Mcm6, Mcm7, Mcoln1, Mcph1, Mdc1, Mecp2, Med12, Med13, Med13l, Med14, Med8, Megf9, Melk, Memo1, Metap2, Mfhas1, Mfsd12, Mfsd2b, Mgll, Mgst3, Mia2,
Mical3, Micall2, Micu1, Mid1ip1, Mideas, Midn, Mier1, Mier3, Mif4gd, Miga2, Mims2, Mindy2, Minpp1, Mis12, Mkln1, Mknk1, Mknk2, Mkrn1, Mllt10, Mms22l, Mns1, Mob1a, Mob2, Mocs1, Mospd1,
Mpg, Mphosph9, Mpp2, Mppe1, Mpst, Mrm1, Mroh2a, Mrs2, Msl2, Mss51, Mtbp, Mtcp1, Mtf1, Mtfr1, Mthfd2, Mtmr3, Mtmr4, Mtor, Mturn, Mvb12b, Mxd1, Mxd3, Mxi1, Mybl2, Myef2,
Myh10, Myh9, Mylip, Mylk3, Mylpf, Myo15a, Myo19, Myo1d, Myo9a, Mzt1, Naaladl1, Nadk2, Nanos1, Nap1l4, Napa, Narf, Nars1, Natd1, Nbr1, Ncapd2, Ncapd3, Ncapg, Ncapg2, Ncaph, Ncaph2,
Ncbp1, Ncoa4, Ncoa6, Ncoa7, Ndc80, Nde1, Ndst2, Ndufb9, Ndufv1, Necap2, Nedd1, Neil3, Nek2, Nek8, Nelfcd, Nemp1, Net1, Neto2, Neu3, Neurl4, Nfatc2ip, Nfe2, Nrf1, Nfyb, Nfyc,
Nhlrc2, Nhlrc4, Ninl, Nipa1, Nipa2, Nktr, Nme3, Nmnat3, Nmt1, Noct, Nos1ap, Nploc4, Nprl3, Nptn, Nqo1, Nr2c2, Sf1, Nrdc, Nrip3, Nsd2, Nsd3, Nsf, Nsl1, Nt5c3, Nubp2,
Nudt4, Nudt9, Nuf2, Numa1, Nup153, Nup160, Nup188, Nup205, Nup210, Nup50, Nup62, Nup85, Nup88, Nup98, Nusap1, Nvl, Nxf1, Nxpe2, Nxpe4, Oaf, Oaz1, Odc1, Odf2, Ogdh, Oip5,
Optn, Or10z1, Orc1, Orc2, Orc5, Orc6, Ormdl3, Osbpl8, Osgepl1, Otub2, Otud5, Otud7b, Oxsr1, P2ry1, Pabpc4, Pacs2, Pacsin2, Pafah1b1, Pak4, Pank4, Paqr4, Paqr9, Parp16, Parpbp, Parvb,
Pask, Paxip1, Pbk, Pbx3, pc, Pcf11, Pcif1, Pck2, Pclaf, Pcmt1, Pcna, Pcnt, Pcyt1a, Pcyt1b, Pdia2, Pdik1l, Pdpk1, Pds5a, Pdzd8, Pdzk1ip1, Pfas, Pfkfb2, Pfkm, Pgp, Pgrmc2,
Phactr4, Pheta2, Phf1, Phf10, Phf12, Phf3, Phf8, Phlpp2, Phospho1, Phrf1, Phyhip, Pi4k2b, Picalm, Pidd1, Piezo1, Pif1, Piga, Pigq, Pik3cb, Pik3r1, Pip4k2a, Pip4k2c, Pip5k1b, Pir, Pithd1,
Pitpnm1, Pitrm1, Pkd1l1, Pkd2l2, Pkhd1l1, Pkig, Pkmyt1, Pkn2, Pknox1, Pla2g4c, Plaat3, Plagl2, Plcl2, Plek2, Plekhf2, Plekho2, Plk1, Plk4, Plpp1, Pmepa1, Pmf1, Pmm2, Pnma1, Pnpla6, Pnpo,
Poc1a, Pofut1, Pola1, Pola2, Pold3, Poldip3, Pole, Pole3, Polh, Polq, Polr2a, Pon2, Popdc2, Ppip5k1, Ppm1b, Ppm1d, Ppm1g, Ppm1l, Ppp1cb, Ppp1r12b, Ppp1r15a, Ppp1r15b, Ppp1r2, Ppp1r37, Ppp1r9b,
Ppp2r1b, Ppp2r5b, Ppp4r3a, Ppp6r2, Ppp6r3, Ppwd1, Prc1, Prdm10, Prdx2, Prdx3, Mbp, Prim1, Prim2, Prkaa1, Prkab1, Prkaca, Prkag1, Prkar2b, Prnp, Prpf18, Prpf38b, Prr11, Prr14l, Prxl2a, Psmc2,
Psmc3, Psmd1, Psmd11, Psmd13, Psmd2, Psmd5, Psmd9, Psme3, Psme4, Psmf1, Pspc1, Ptar1, Ptbp3, Ptdss2, Ptp4a3, Ptpa, Ptpn11, Pttg1, Qki, Qrich1, R3hdm1, Rab10, Rab35, Rab3il1, Rab43,
Rab5c, Rab6a, Rab7b, Rab8b, Rabgef1, Racgap1, Rad18, Rad21, Rad23a, Rad51ap1, Rad51c, Ralgapb, Ranbp10, Ranbp2, Ranbp3, Rangap1, Rapgef1, Rassf7, Rb1, Rbbp4, Rbl1, Rbm10, Rbm14, Rbm15, Rbm15b,
Rbm33, Rbm38, Rbm6, Rc3h1, Pan2, Rec114, Recql4, Reep4, Reep5, Reep6, Rell1, Reln, Relt, Retreg2, Rev1, Rev3l, Rexo1, Rffl, Rfk, Rfwd3, Rfx2, Rgcc, Rgp1, Rgs12, Rhag,
Rhbdf2, RHCE, Rhno1, Rictor, Riok3, Rlf, Rlig1, Rmdn3, Rmnd5a, Rnaseh2a, Rnaseh2c, Rnf10, Rnf11, Rnf123, Rnf139, Rnf14, Rnf145, Rnf167, Rnf168, Rnf187, Rnf19a, Rnf20, Rnf212, Rnf26, Rnf38,
Rnf4, Rnf40, Rngtt, Rpa1, Rpain, Rpgrip1l, Rprd1b, Rps27a, Rrm1, Rrm2, Rsad2, Rsbn1l, Rusf1, Sack1d, Samd1, Samd11, Samd14, Sars1, Sass6, Sav1, Sbf1, Scaf11, Scaf4, Scarb1, Cd36, Scoc,
Scrib, Scrn3, Scyl2, Sdcbp, Sec14l1, Sec14l2, Sec23ip, Sec61g, Secisbp2l, Sema4b, Senp2, Septin8, Serinc1, Serinc5, Sertad2, Sertad3, Setd1a, Setd1b, Setd3, Setd5, Sap130, Sfmbt1, Sfpq, Sfswap, Sgo1,
Sgpp1, Sh2d4a, Sh3bp5l, Sh3glb1, Sh3tc2, Sh3yl1, Shc1, Shf, Sik2, Sin3a, Sipa1, Sirt1, Ska1, Ska2, Ska3, Slbp, Slc11a2, Slc12a4, Slc14a1, Slc16a1, Slc16a10, Slc16a6, Slc1a5, Slc20a1, Slc22a23,
Slc22a4, Gda, Slc25a21, Slc25a25, Slc25a37, Slc25a38, Slc25a39, Slc25a42, Slc25a44, Slc25a51, Slc26a1, Slc29a1, Slc2a4, Slc30a1, Slc30a9, Slc35e1, SLC35E2B, Slc38a5, Slc38a6, Slc38a9, Slc3a2, Slc40a1, Slc43a1, Slc43a3, Slc44a1,
Slc46a3, Slc48a1, Slc60a1, Slc66a2, Slc6a4, Slc6a9, Slc71a2, Slc7a1, Slc7a5, Slc9a1, Slk, Slx4, Smap1, Smarcc2, Smc2, Smchd1, Smcr8, Smdt1, Smg1, Smg5, Smg7, Smim1, Smox, Smpd4, Snca,
Snrnp40, Snrnp70, Snx15, Snx22, Snx3, Snx32, Socs4, Son, Sorbs1, Sowaha, Sox6, Sp1, Sp3, Sp4, Spag5, Spag9, Spata2, SPATA31F1, Spata31f3, Spc25, Spdl1, Specc1, Spef1, Spen, Sphk1,
Spire1, Spop, Sppl2b, Sppl3, Sprtn, Spsb3, Sptb, Srbd1, Srcap, Add1, Srrm1, Srrm2, Srrt, Srsf1, Srsf2, Srsf4, Srsf5, Srsf6, Srxn1, Ssbp3, Ssh1, Ssrp1, Ssx2ip, St3gal1, St3gal2,
St3gal4, St3gal5, St3gal6, St7, Stag2, Stag3, Stard9, Steap3, Stil, Stim1, Stk11, Stk24, Stk35, Stk4, Stom, Stradb, Strip2, Strn4, Stt3b, Stx11, Stx17, Stx2, Suco, Suds3, Sun1,
Sun2, Suox, Supt16, Supt6, Susd2, Susd6, Suz12, Svbp, Svip, Syf2, Syne1, Syne3, Synj1, Syt14, Syvn1, Szt2, Tab2, Tab3, Tac2, Tacc1, Tacc3, Tada2b, Taf1, Taf15, Taf4,
Taf5l, Tal1, Taldo1, Tango2, Taok2, Tapt1, Tars3, Tatdn2, Tbc1d10b, Tbc1d24, Tbc1d2b, Tbccd1, Tbcd, Tbcel, Tcea1, Tceal8, Tcf19, Tcf20, Tcf3, Tedc2, Tent4a, Tent5c, Terf1, Tet3, Tex2,
Tfdp1, Tfdp2, Tfrc, Tg, Tgm2, Them6, Ticrr, Tifa, Tigd3, Timm29, Tinagl1, Tinf2, Tk1, Tlcd1, Tlcd4, Tlk1, Tln1, Tlnrd1, Tm9sf1, Tmc6, Tmc8, Tmcc2, Tmed2, Tmem120b, Tmem127,
Tmem129, Tmem131, Tmem134, Tmem179b, Tmem183a, Tmem184a, Tmem234, Tmem259, Tmem41b, Tmem64, Tmem65, Tmem86b, Tmem9, Tmem94, Tmod1, Tmpo, Tmprss6, Tmx1, Tmx4, Tnfaip2, Tnfrsf14, Tnk2, Tnks, Tnpo2, Tnrc6b,
Tollip, Tom1l1, Tonsl, Top2a, Topbp1, Tor1aip2, Tpcn1, Tpra1, Tprg1l, Tpx2, Traf4, Traip, Trak2, Trappc10, Trappc8, Trim10, Trim2, Trim44, Trim56, Trim58, Trim59, Trip12, Troap, Tsc1, Tspan33,
Tspan8, Tspo, Tspo2, Ttk, Ttc39a, Ttc9c, Ttll12, Tuba1b, Tuba1c, Tubb2a, Tubb4a, Tubb4b, Tubd1, Tubg1, Tubgcp2, Tubgcp3, Tubgcp4, Tubgcp6, Tusc1, Tut7, Txnrd2, Tyms, Tyw2, U2af2, Ubac1,
Ubald2, Ubap1, Ube2c, Ube2e3, Ube2h, Ube2j1, Ube2l6, Ube2o, Ube2r2, Ube2s, Ube2z, Ube3c, Ube4a, Ublcp1, Ubn1, Ubp1, Ubqln1, Ubr1, Ubr2, Ubr4, Ubr5, Ubtf, Ubxn2a, Ubxn7, Ucp2,
Ufd1, Ufsp1, Ugt8a, Uhmk1, Uhrf1, Uhrf2, Upf1, Urod, Uros, Usf2, Usf3, Usp15, Usp19, Usp25, Usp32, Usp33, Usp39, Usp4, Usp45, Usp46, Usp48, Usp49, Usp6nl, Usp7, Uvssa,
Vangl1, Vcf1, Vcl, Vcpip1, Vkorc1l1, Vopp1, Vps13b, Vps13c, Vps13d, Blm, Vrk2, Vsir, Vwf, Wac, Wapl, Wbp11, Wbp2, Wdfy3, Wdhd1, Wdr26, Wdr33, Wdr44, Wdr48, Wdr62, Wdr7,
Wdr76, Wdr81, Wdr90, Wdr91, Wdtc1, Wipi1, Wipi2, Wnk1, Wrap53, Wrn, Wwp2, Xk, Xpnpep1, Xpo1, Xpo4, Xpo7, Rad51, Xrn1, Yars1, Ybx3, Yod1, Ypel4, Ypel5, Ythdc2, Ywhah,
Yy1, Zbed4, Zbtb14, Zbtb46, Zbtb7a, Zc3h18, Zc3h4, Zc3hav1, Zcchc3, Zcchc8, Zdhhc14, Zdhhc24, Zdhhc5, Zfand2b, Zfand6, Zfp143, Zfp146, Zfp335, Zfp346, Zfp367, Zfp410, Zfp526, Zfp592, Zfp672, Zfp703,
Zfp800, Zfp821, Zfp91, Zfpm1, Zgrf1, Zmat2, ZNF180, ZNF236, ZNF384, Znfx1, Sp2, Zswim8, Zw10, Zwilch, Zwint

Gene list: GSE58724 1 V 0 OXYMETHOLONE MOUSE
Study: GSE58724
